Gene list: LJP006 MDAMB231 24H-radicicol-0.37
Species: Homo sapiens
Database: Enrichr library LINCS L1000 Chem Pert
Set type: genes differentially expressed after treatment with a drug or compound
Resource: https://clue.io/

Up-regulated or higher (45):
C1QB EFEMP1 ACSL3 KIF2C CD163 HMGCS1 GUCY1A1 ZNF91 TSPAN13 FILIP1L MYL9 JMJD6 LDLR CKS2 HSPB1 FDFT1 ADGRG6 QPRT TGFBR3 HSPH1 PRKCH ARPP19 GLUL CRYZ KIF20A
PROS1 HMGCR VNN1 SQLE ALCAM PSCA LPIN1 GSTA1 VWF MSMO1 RPL31 AZGP1 THBS4 AURKA GOLGB1 UPK1B AGR2 TARP NXN MAGED2

Down-regulated or lower (72):
HPCAL1 MCM5 MCM6 CD58 POLR2I CHEK1 SLC20A1 EPHB2 BRCA1 DUSP6 CD44 EMP1 HMGA1 TACSTD2 EREG H2BC12L MCM4 QPCT DTL RASA1 MTHFD1 POLE2 PLAUR GINS1 PHLDA2
FEN1 ANK3 IL17RB RUBCNL GREM1 SPRY2 MCM3 LIG1 CYBA OLFM4 AKR7A2 MMP7 MCM2 PHLDA1 CHI3L1 GPI ICMT FUT8 GINS2 SOX9 DUSP4 MMP1 PLAT ZG16 NIBAN1
PRIM1 FAS ADAM19 IER3 MCM7 SERPINE2 CDCP1 TMEM158 EED MFHAS1 MYO10 PCNA FABP5 LOXL1 GGH TIPIN SATB2 IGFBP2 SMAGP CEACAM7 EMX2 FOSL1
